Set: GSE134846 mTUGUBX-Cter Mm Muscle
Species: Homo sapiens
Database: Enrichr library Diabetes Perturbations GEO 2022
Study: GSE134846
Set type: genes differentially expressed in disease samples or models against controls
Resource: https://appyters.maayanlab.cloud/#/Gene_Expression_T2D_Signatures

Up-regulated or higher (152):
LEFTY2, GPRC5A, AMD1, OPN1MW, HOXA11, C2CD4B, SLITRK5, LY6G6D, ANKRD34A, SPINK2, GLP2R, CCDC160, AURKA, PKLR, ARL4D, DDI2, NETO2, PIANP, PPM1N, ACTR3B, SMOX, PLA2G7, GPR151, PRRT2, HRH4,
MMP20, TM4SF20, HELT, CASP12, PRIMA1, EPYC, LYZL4, GPR150, CLEC2L, SYNDIG1L, ENHO, UCN, TTC9B, TEX26, UPK1A, TMEM232, CACNA2D4, FOXF1, ABCG4, ESPNL, PCNX2, SLC46A2, NME5, TMEM220, CAPSL,
TMPRSS13, GABRG2, NHLRC4, POU6F2, EPGN, RIPPLY1, MEI4, TPH1, TRPM1, C2CD4A, OTOGL, B3GALT5, NANP, CRYBB1, MAFF, TMPRSS15, PRSS57, HOXD3, UBAP1L, ASB17, TAT, FSCN2, ATOH7, DRC12, CIMAP1D,
CAPN11, HFM1, SYCP2L, WT1, IGFN1, PNMT, HTR2A, USP9Y, LRTM2, BDKRB1, TSGA10IP, KCNA4, RNF186, PPP1R42, DAZL, CELA2A, FUT1, GCOM1, GPR3, IKZF4, WFDC12, OCIAD2, MSS51, OSCAR, MASP2,
IGDCC3, NGF, GPHB5, VTCN1, NMBR, KRT28, IL22RA2, NOX1, PRSS55, GEMIN4, ODC1, CHST8, RSPH4A, PEBP4, WFDC3, CHRNG, RXFP2, DKK3, TCF23, CCR3, HOXA13, SLC15A5, B3GNT4, CRYBA2, SLC17A2,
SLC4A10, USH1C, ATP6V1B1, TMEM37, PSCA, CITED4, GUCA1B, WNT9B, TRIM15, GRM8, PCDHA7, GDAP1, BMP8A, TMEM266, RPRM, CIMAP3, KCNG4, DDAH1, TMPRSS6, ELF3, CABP5, MIP, TH, TMEM132B, SIX2,
BAAT, SLC45A2

Down-regulated or lower (183):
ACAN, ACOXL, ACP5, AKAP3, AKAP4, APOC1, ASPM, ASPSCR1, ATP2A2, ATP8B3, BGLAP, C4B, CACNG8, CAMK1G, CAMP, CASQ2, CBS, CCDC27, CCL2, CD177, CD19, CD5L, CD72, CD79B, CDCA7L,
CFAP206, CH25H, CHAD, CHRNA9, CLDN3, CLEC3A, COL10A1, COL11A1, COL2A1, COL9A3, CRABP2, CRISP1, CRISP2, CSN2, CXCL11, DDX4, DMRTB1, DNAJB7, DNAJC6, DSC1, DSP, EDARADD, EFCAB11, EFNA4, ELANE,
ELAVL2, ELOVL3, ELOVL6, FABP9, FAM217A, FASN, FGFR2, FLG2, FOXM1, FREM2, FSIP2, GALE, GALNT6, GDPD2, GK2, GPR152, GRIN2A, GSG1, HES2, HOXB6, HOXD11, HRNR, IBSP, IGFBP2, IGFBPL1,
IGSF21, IL10, IL1B, IL23R, IL5, IRX5, KCNJ14, KIF6, KLB, KLK13, KRT1, KRT14, KRT15, KRT17, KRT5, KRT75, KRT77, LCT, LDHC, LIPG, LRRC9, LTBP2, LTF, LYPD5, MAL2,
MCEMP1, MELK, MKI67, MMP13, MPO, MROH2B, MYBPH, MYH2, MYH7, MYL2, MYL3, MYO15B, MYOM3, MYOZ2, NHLH2, NKG7, NKX2-1, NRN1, OMP, ORM1, PAX5, PBK, PDCD1, PEG10, PIDD1,
PKP1, PLA2G2F, PMFBP1, POF1B, POSTN, PPEF1, PRM2, PRR32, PRR9, PTH1R, PYGL, QRICH2, RAB19, RASSF6, RHBG, RIMBP3, RNF151, ROPN1L, RP1, RSPO2, RTL1, SAMD7, SATB2, SDK2, SEC14L4,
SERPINB2, SH2D4B, SIX3, SKOR1, SLC13A5, SLC22A2, SLC2A5, SLC35F3, SLITRK4, SLURP1, SMOC1, SOST, SPNS3, SPP1, SPZ1, TCP11, TDRD6, TFR2, TNFRSF11B, TNFSF9, TNN, TNNC1, TNNI1, TNNT1, TNP1,
TOPAZ1, TPM3, TRIM10, UCMA, WNT3, XKR5, XKRX, ZNRF4
